Organism: Mus musculus
Source: Enrichr library SysMyo Muscle Gene Sets
Set type: genes differentially expressed in disease samples or models against controls
Resource: http://sys-myo.rhcloud.com/

Down-regulated or lower (42):
- Aass (aminoadipate-semialdehyde synthase)
- Ahsg (alpha-2-HS-glycoprotein)
- Amd1 (S-adenosylmethionine decarboxylase 1)
- Apoa4 (apolipoprotein A-IV)
- Bmx (BMX non-receptor tyrosine kinase)
- Camp (cathelicidin antimicrobial peptide)
- Ceacam1 (CEA cell adhesion molecule 1)
- Ces1d (carboxylesterase 1D)
- Csad (cysteine sulfinic acid decarboxylase)
- Ctse (cathepsin E)
- Cyp2a4 (cytochrome P450, family 2, subfamily a, polypeptide 4)
- Cyp4a12b (cytochrome P450, family 4, subfamily a, polypeptide 12B)
- Dusp8 (dual specificity phosphatase 8)
- Emc10 (ER membrane protein complex subunit 10)
- Fgf13 (fibroblast growth factor 13)
- Gcnt2 (glucosaminyl (N-acetyl) transferase 2)
- Gfra1 (glial cell line derived neurotrophic factor family receptor alpha 1)
- Gsta2 (glutathione S-transferase, alpha 2 (Yc2))
- Gstt2 (glutathione S-transferase, theta 2)
- Inmt (indolethylamine N-methyltransferase)
- Irf6 (interferon regulatory factor 6)
- Itga4 (integrin alpha 4)
- Mab21l2 (mab-21-like 2)
- Gck (glucokinase)
- Matr3 (matrin 3)
- Mettl1 (methyltransferase 1, tRNA methylguanosine)
- Ncoa6 (nuclear receptor coactivator 6)
- Onecut1 (one cut domain, family member 1)
- Pcx (pyruvate carboxylase)
- Pias2 (protein inhibitor of activated STAT 2)
- Plekha7 (pleckstrin homology domain containing A7)
- Plp1 (proteolipid protein (myelin) 1)
- Ppargc1a (peroxisome proliferative activated receptor, gamma, coactivator 1 alpha)
- Ranbp10 (RAN binding protein 10)
- Rasd1 (RAS, dexamethasone-induced 1)
- Sc5d (sterol-C5-desaturase)
- Sec14l2 (SEC14-like lipid binding 2)
- Smoc1 (SPARC related modular calcium binding 1)
- Sncg (synuclein, gamma)
- Spr (sepiapterin reductase)
- Tfdp1 (transcription factor Dp 1)
- Tm4sf1 (transmembrane 4 superfamily member 1)

Gene list: MGS170 Murine diaphragm age8wk mdx v ctl PMID 16261416
Study: PMID:16261416
